FUCA2
Homo sapiens, CM4AI KOLF21J CRISPRi Gene Perturbation Atlas, Harmonizome

Up-regulated genes (253):
ZNF843, LGALS4, MEOX1, OPN3, TNRC6C, DENND1A, PRR23A, PRDM14, TRPM5, ANKRD33, SDR42E2, DNAI2, CD22, MFAP5, LYL1, SULT2A1, SOCS7, NCR3, PPTC7, TMEM229A, TCERG1L, SLC1A2, DRC5, ADAM7, LAMP3,
CLEC7A, STPG1, SPATA31H1, IL17REL, NCCRP1, SCN2A, ZNF441, IL33, GARIN1A, SLC10A4, TULP3, ADAMTSL5, RAD21L1, TNFRSF6B, CAPS, FAM91A1, GNLY, PABPC1L2A, MAP1LC3C, HIF1A, FRMD6, PRICKLE4, AZGP1, CATSPERT, SLC4A8,
TPRX1, FOXA2, HMGCS2, OR10A2, CFAP276, TMEM229B, TMIGD2, TEX35, CFAP119, MAPK11, ELOB, SPATA9, CACNA1S, SPATA25, RPL6, CCDC13, C17orf113, NDUFB2, SCRT2, DNAJC5G, PCDHAC1, PCDH20, NDUFV1, SLC6A2, APC,
SCGN, SBSPON, GBP3, TRIM75, SHE, MAD2L1BP, UPK3B, C2CD4D, CILP2, CYP3A43, KRTAP5-11, SLC15A5, CFAP157, SIX1, TMEM125, NAT16, RASD1, MEOX2, OSTN, RIMBP2, NUP50, TMEM139, NXPH4, EPHA10, ASCL2,
SYTL2, GLT6D1, CPHXL2, LTB4R2, SMARCA1, HTR3E, S100A14, SELENOH, CYP2F1, PLXNA2, FAM177B, PAX5, NUTM2E, DTNB, SERPINB8, TIGD3, GOLGA7B, GIPC3, C1QTNF9B, MYH11, TCF21, EPHA5, VEGFD, PMVK, ARSF,
CKB, KLK14, GDF9, B3GNT4, GPR37L1, SYNPO2L, APH1A, UBE2I, PCDHGC4, ANXA13, TNFRSF14, GPNMB, FNDC7, JAML, SCNN1D, LAPTM5, PCDHB8, IL22RA2, GOLGA8R, PDYN, MLANA, PGD, GCM2, NANOS2, FAM151B,
MYO7B, CNTFR, USP44, AOC3, UBA5, PGA5, SCARA5, TEX29, KRT86, SLC35D3, SORD, PDIA2, IFIT2, TBPL2, MYOT, PSMB5, ABCG8, DAPP1, AMN, CD27, MAB21L1, CD6, LRRC46, BHLHA15, SLC52A1,
KCTD18, GPR6, WDR87, ARL4A, CXCL13, IGFBP7, ADAMDEC1, FAM209A, MAFG, PROZ, PCDHGC5, ZNF492, PRR20G, MAGEB1, MYADML2, FZD4, SPINK9, ATP5MC3, HINT1, P2RY6, DGAT2L6, NDUFB1, TLE6, SLC45A2, FAM9B,
SLC6A1, UTS2R, SYNE3, AMER2, AQP7, NRN1, CPSF2, RPL10, HIC1, TMEM71, GALNT15, HES2, ALLC, CD300E, LURAP1L, NQO2, TDRD10, RNF157, SPAG4, OR2AT4, GCNA, TPPP3, HSD17B10, PDHX, FGF6,
CHPT1, DNAAF5, NDRG1, TCIRG1, SEPTIN12, A1CF, ITGA3, PLD6, HLA-G, C11orf16, VLDLR, HIGD2B, GABRQ, OTOF, IER5L, GOLPH3L, TMEM235, MINDY4B, TMEM116, CIST1, EDC4, GMCL2, LHX1, BRDT, STRC,
SEMA4G, ABHD1, TMSB10
